# CPC006 VCAP 6H-zm 336372-102.71

Organism: Homo sapiens
Source: Enrichr library LINCS L1000 Chem Pert
Set type: genes differentially expressed after treatment with a drug or compound
Resource: https://clue.io/

Up-regulated or higher (77):
ABCA5, ABCA6, ABI2, ACAA2, ACKR4, ACTL7A, AGK, AGO2, AGRN, ALG8, ALMS1, ASS1, ATP2C1, ATP6V0E1, ATXN2L, C1QL1, CACNG5, CAMK2B, CAPG, CAPN9, CBLL1, CCDC85B, CCR1, CDKN2D, CEP76,
CFAP68, CIB2, CLU, COCH, COL4A3, CUL4B, CYLD, CYP2E1, DDX19A, DIMT1, DOCK2, EDEM2, ENDOU, ENSA, GTF2H2B, HEY1, HOMER2, HTR3A, ITGA7, KCNS1, MACO1, MAGOHB, MIA2, NPHP4, NPY,
NR3C1, NR3C2, PATJ, PGRMC1, POU3F2, PPP2R5D, PPP3R1, PRPF18, PWP1, PYY, RAD50, RBCK1, RRP1B, SKIC2, SPAG7, SYK, SYTL2, TAF1A, TGFB2, TRPM3, UBR5, WSB1, XBP1, XK, ZNF512B,
ZNF821, ZWINT

Down-regulated or lower (42):
- ARL6IP1 (ARL6 interacting reticulophagy regulator 1)
- OXCT1 (3-oxoacid CoA-transferase 1)
- RFC2 (replication factor C subunit 2)
- CACYBP (calcyclin binding protein)
- HFE (homeostatic iron regulator)
- ABL1 (ABL proto-oncogene 1, non-receptor tyrosine kinase)
- LDB3 (LIM domain binding 3)
- SPR (sepiapterin reductase)
- CFAP45 (cilia and flagella associated protein 45)
- KXD1 (KxDL motif containing 1)
- ARHGAP35 (Rho GTPase activating protein 35)
- ACSL5 (acyl-CoA synthetase long chain family member 5)
- DAXX (death domain associated protein)
- CTTN (cortactin)
- ANAPC5 (anaphase promoting complex subunit 5)
- BATF (basic leucine zipper ATF-like transcription factor)
- TP53BP1 (tumor protein p53 binding protein 1)
- CHRDL1 (chordin like 1)
- AMZ2 (archaelysin family metallopeptidase 2)
- GPRASP3 (G protein-coupled receptor associated sorting protein family member 3)
- EP400 (E1A binding protein p400)
- ADK (adenosine kinase)
- CENPC (centromere protein C)
- CR2 (complement C3d receptor 2)
- PVALB (parvalbumin)
- IDE (insulin degrading enzyme)
- CBFA2T2 (CBFA2/RUNX1 partner transcriptional co-repressor 2)
- GNB5 (G protein subunit beta 5)
- NR2E3 (nuclear receptor subfamily 2 group E member 3)
- EN1 (engrailed homeobox 1)
- EML3 (EMAP like 3)
- NOTCH1 (notch receptor 1)
- PVR (PVR cell adhesion molecule)
- RECK (reversion inducing cysteine rich protein with kazal motifs)
- DSG2 (desmoglein 2)
- C3 (complement C3)
- PLEKHH3 (pleckstrin homology, MyTH4 and FERM domain containing H3)
- CCND3 (cyclin D3)
- IFNA2 (interferon alpha 2)
- ACTB (actin beta)
- KRT5 (keratin 5)
- NAXD (NAD(P)HX dehydratase)
